Organism: Homo sapiens
Source: Enrichr library LINCS L1000 Chem Pert
Set type: genes differentially expressed after treatment with a drug or compound
Resource: https://clue.io/

Up-regulated or higher (67):
JUN, LSM14A, ARHGAP32, BMP3, NRF1, KCNK1, STX1A, CLOCK, EIF5A, PPP1R14B, BEX4, HNRNPA3, B9D2, EPOR, CPA4, ARID5A, DCAF10, SNCA, TCF12, CCDC59, TP53BP1, MVB12B, INTS1, CEP72, GCFC2,
TRIM13, APOE, AURKA, NEU2, EDEM2, BCAP29, UNC93B1, HTT, ADD3, ALDH1A3, NPHP4, PAX4, PPP2R5B, PLCE1, LILRB3, RBM15B, EI24, MNAT1, ASRGL1, ADH5, EPS15, C2CD5, RHOA, ARHGAP33, CA14,
WNT7A, NQO2, RRP8, CNOT8, KNL1, PRCP, C11orf71, CDC45, COL1A1, NOTCH1, DTNA, GRID2, EDA2R, ERG, CCL25, ADRA2A, RPL5

Down-regulated or lower (35):
- ARL1 (ARF like GTPase 1)
- B4GALT7 (beta-1,4-galactosyltransferase 7)
- CPNE6 (copine 6)
- CD84 (CD84 molecule)
- PSMG1 (proteasome assembly chaperone 1)
- FKBP4 (FKBP prolyl isomerase 4)
- GATA2 (GATA binding protein 2)
- BCL7A (BAF chromatin remodeling complex subunit BCL7A)
- COPB2 (coat protein complex I subunit beta 2)
- EED (embryonic ectoderm development)
- ACOX1 (acyl-CoA oxidase 1)
- H2AC11 (H2A clustered histone 11)
- CUL3 (cullin 3)
- FZD7 (frizzled class receptor 7)
- LINC01565 (long independently transcribed non-coding RNA 1565)
- CAPG (capping actin protein, gelsolin like)
- FZR1 (fizzy and cell division cycle 20 related 1)
- CCHCR1 (coiled-coil alpha-helical rod protein 1)
- ANK1 (ankyrin 1)
- MACF1 (microtubule actin crosslinking factor 1)
- BRCA2 (BRCA2 DNA repair associated)
- ASGR2 (asialoglycoprotein receptor 2)
- ATP8B4 (ATPase phospholipid transporting 8B4 (putative))
- BLVRA (biliverdin reductase A)
- ZNF862 (zinc finger protein 862)
- SMNDC1 (survival motor neuron domain containing 1)
- RFX5 (regulatory factor X5)
- APOC4 (apolipoprotein C4)
- ASH1L (ASH1 like histone lysine methyltransferase)
- RAB27A (RAB27A, member RAS oncogene family)
- NRG1 (neuregulin 1)
- CD2BP2 (CD2 cytoplasmic tail binding protein 2)
- MBNL2 (muscleblind like splicing regulator 2)
- DTX2 (deltex E3 ubiquitin ligase 2)
- CHMP6 (charged multivesicular body protein 6)

Gene set: CPC014 VCAP 6H-ei-215-10.0
